Organism: Homo sapiens
Source: Enrichr library LINCS L1000 Chem Pert
Set type: genes differentially expressed after treatment with a drug or compound
Resource: https://clue.io/

Up-regulated or higher (113):
ADH5, ANP32A, APEH, APOE, ARID5A, ASGR1, ASRGL1, ATP2B2, ATP2C1, BCL10, C1orf56, C2CD5, C5, CA14, CASP6, CCL25, CDHR1, CEP83, CHRNA1, COL8A2, COPS7A, COX16, CRLF2, CROCC, CRY2,
CTF1, CYP2W1, DCAF10, DCTD, DERA, DNAH9, DNAJC2, DRD2, DTNA, DYNC2LI1, ENSA, ERC2, EZH1, FEZ2, FLAD1, FMO2, GABBR2, GABRA4, GDI2, GNA11, GRID2, GYS1, GZMA, HAVCR1, HLA-B,
HSD17B11, ICAM1, JADE2, JPT2, JUN, KLHL21, LPGAT1, MAIP1, MNAT1, MVB12B, NQO2, PCMT1, PLP1, PLS3, PLSCR2, PLSCR4, PLXDC1, PLXNA1, PLXNB1, PODXL, POLD4, POLR2J, POLR3F, POP5, PPARG,
PPP1R14B, PRKAG2, PRX, PWP1, RBM15B, RFPL2, RFX1, RIMS2, RNASEH2A, RPL31, SIKE1, SLC22A1, SLC22A5, SLC25A1, SLC29A1, SLC30A10, SLC38A6, SLC38A7, SLC3A2, SNAPC3, SNCA, SOD2, SPINK2, SPPL2B, SQLE,
SRC, SRGN, SRPK3, SSTR3, STAT1, STX1A, STXBP2, TMEM97, TPM1, WIPI1, ZNF821, ZNF83, ZNF862

Down-regulated or lower (66):
ABHD6 ACOX1 ADRA1A ALG12 ANKRA2 ANKRD12 APMAP APOE ARHGDIA ATP5MJ ATP6V0E1 B4GALT7 CA5BP1 CD164 CD63 CD81 CDKN2A CENPC CEP68 CLU COMMD8 CTSL CUL9 DBI DCAF11
DRD1 EHMT1 EML3 ENSA EPS8L1 FTSJ1 GATA3 GPRASP3 HADHA HSPH1 IGF1R IL16 IREB2 KCNK5 LARP1 LHX1 LINC00115 MAP2K2 MEIS3P1 MIA2 MPZL1 MTMR7 NBR1 NCR3 NPAS2
NR3C1 NR3C2 NUP188 OGFOD1 PGM5 PLEKHH3 PMVK PRAMEF11 PRAMEF12 PSG1 PUS7L RAP2A SLC35F2 TBC1D1 TMEM230 ZNF586

Gene list: CPC006 NCIH1836 6H-BRD-A31107743-0.09
